Organism: Homo sapiens
Source: Harmonizome dataset LINCS L1000 CMAP Chemical Perturbation Consensus Signatures
Set type: small molecule perturbation
Association: gene-small molecule associations by differential expression of gene following small molecule perturbation
Measurement: gene expression by L1000 assay

Increased expression (241):
GRAP2, CD3E, ITPKB, ZNF672, TAPBP, ERBB3, CENPF, MAP3K4, SOX2, CDC25B, ST7, ANGPTL2, PPT2, TPPP3, CD247, FYN, TMBIM6, IGF2R, WWP2, TNXB, ST3GAL1, BTN3A1, CHST3, HERC1, CKAP5,
APPBP2, PRP4K, CHERP, FNBP4, CD6, KLK11, USP20, ZNF451, ITGA9, IK, CENPE, PPP2R5A, RANBP10, MPRIP, TNMD, GIMAP5, TENT4A, ARAF, CX3CL1, TUBB1, TP53BP1, GAS7, REN, MGLL, PRAF2,
ESYT1, LGALS8, TBC1D2B, LAMP1, SDHAP1, ITIH5, SRGAP3, FAM8A1, PLAGL2, IL21R, HSPB8, EXOC3, MAP1A, SLC25A1, LCAT, ZAP70, STXBP1, MSH6, IRF1, MAN1C1, NOD1, ACO2, DDX24, SOX13, USP9X,
TOMM70, CD248, VPS39, FBXO7, MARK3, TWF1, BTN3A2, PLXND1, ITSN2, ICMT, EZH1, DNAH9, TTC3, IQSEC1, RBM10, RNF24, MYO6, NCALD, CPED1, SELENBP1, CD3D, CLOCK, EPRS1, CSPG4, FBLN5,
PCSK7, CYLD, DDR2, DCSTAMP, EPB41L2, LARP4, FOXO4, TPR, BAG6, KAZN, BPGM, EGFR, COLEC11, ARHGAP6, ELMO2, SACM1L, COL11A2, AMMECR1, KIF11, RRBP1, TFRC, CEMIP2, PCDHA3, NES, DNAI2,
NUP153, CLCN3, NGFR, BTN3A3, ELAC2, GALNT2, PLCG1, FAXDC2, DUSP14, DDAH2, SLC38A7, GLG1, NID2, ILRUN, BCL3, CYB5R3, DENND1C, RHBDF1, LAMA4, TXK, COL6A1, TAL1, RHCE, MYL4, PCYOX1,
SAFB, ADAM23, EBF2, TRIM26, SIRT2, XPOT, CPM, PPIL2, SYNRG, CDK12, LIMS3, RHD, ACHE, LAMA2, PIM1, ATP6AP1, TUBB2B, WNK1, OS9, CDIPT, SRPRA, KIF2C, C1QL1, TACC1, MAGED2,
TPP1, TNS1, CDK19, AVPR1A, CTSL, VASH1, FLOT2, EP300, MAN2A1, KIF21B, PRG4, ANKS1A, RGS16, PGRMC1, EPHB3, SDHA, SMPD1, TATDN2, YLPM1, DAB2, PPP2R1B, LAMB2, ETV1, WAS, RAMP2,
IL1RAP, TIAM1, PTPRA, PLAG1, MAP4K4, ITK, SMARCA1, ALDOC, KLC1, CDK11A, COL6A2, XPO6, QPRT, SNED1, CLEC1B, HTATSF1, CDCA8, TNPO3, USP11, RALBP1, COL5A3, PLXNA3, ACAP1, TAP2, CD46,
ATG9A, SEC61A1, ASCC3, SYNPO, LILRB5, TERF2IP, METTL13, KANK2, NPHP4, MATN1, BTAF1, MED13, EPB42, ADGRL1, PTDSS1, TMCC2

Decreased expression (247):
CLDN8, PPP3CA, RAD52, CNOT7, DCK, LINC00472, DIO2, LAMTOR2, PPP1R3A, SERPINI2, TEX11, DLGAP2, RPS27A, ZKSCAN7, NDUFC1, C3orf52, CCT4, EMC8, MRPL52, TIMM8B, PGGT1B, PCTP, EXT1, FAM216A, SOX15,
SV2B, RWDD2B, CACNG3, EDF1, MRPL46, ASMTL, NEK4, GKN1, HIKESHI, PNPLA4, RAD51B, SATB2, CLEC4A, LIAS, RPS3A, DUS4L, NDUFS1, METTL5, CYB5R4, CCL27, PARP11, ETV6, TTPA, FCER1A, PDS5B,
NTHL1, POLR2G, ERG, LYPD3, LY6D, BCS1L, GABRA1, GEMIN6, HESX1, CSF2RA, UGT2B28, SUV39H2, HBS1L, GINS4, S100A14, LY86, CADM1, BOLA1, SFMBT1, CDC42SE1, GRPEL1, NDUFA7, FEV, GFER, NAGPA,
NDUFB4, GATB, QRSL1, DSN1, GADD45GIP1, MFF, PAM16, NDUFB3, EXOSC2, ATP5PD, SUGCT, NUAK1, APTX, EIF2S1, SMAD5, ATP6V1G1, C5, H3C1, MGST2, PTK6, ABCC8, SPINT3, MTAP, SMAD4, SIRPB1,
AP4S1, HSF2BP, WASHC3, TP53, MRPS18C, ATG12, GEMIN2, CST3, ADGRA3, LIPF, CCZ1B, PNLIPRP2, MST1R, CCK, EBAG9, AIMP2, NHEJ1, PRELID3A, RBFA, OXLD1, GPALPP1, MAIP1, RMI1, UQCR10, PRRG2,
OMD, ABCA4, PON3, FOXC1, CHMP6, DCAF17, PCDH8, KCNJ6, PJA1, NEDD8, MRPL57, TBL1XR1, ATRAID, NUDT11, MRPL58, GRWD1, MTF2, SLC1A2, ITPKA, ATP8B4, PRDX3, INTS3, MAGOHB, CSTA, RAB38,
FMO5, ERCC8, NCF2, NUTF2, FAM76A, STYK1, SCAI, ACSM1, UMPS, AKR1B10, RPAIN, OSGEP, MRPS34, PTEN, RPL26L1, MRPL34, MRPS11, CYB561D2, H1-0, SLC25A12, CA2, NPY2R, MPHOSPH6, POLR1F, NLRP3,
EXOSC8, SCN2A, JUN, PRIM1, TMA7, SEPHS1, MRPS28, ILF2, GPX1, MYCN, FAS, BCAP29, PDP1, TIPIN, KRR1, CRYZL1, ADAM3A, KRT10, EAF2, ADAMDEC1, MRPL19, GPN1, SYTL2, TNFSF8, TMEM33,
MRPL35, TMEM47, IER3IP1, LINC00474, NDUFAB1, PYY, UBE2I, TRIM5, SP100, ADH1B, NMT2, RABEPK, ARF5, CROT, HRK, TLK1, VRK2, LSM4, STOML2, AZI2, MAT2B, TTC33, ATP5MC3, RPL24, PTENP1,
RIOX2, SYCP1, RWDD3, PI15, COL4A6, ZFY, CGRRF1, PAGE4, GPS1, ZNF334, GPR183, NGRN, ZMAT4, GAN, HSPA14, TCL1A, FLAD1, SLC41A3, COX7C, CD86, PCLO, HTR2A

Set: BRD-K30661365
